Organism: Homo sapiens
Source: Harmonizome dataset LINCS L1000 CMAP Signatures of Differentially Expressed Genes for Small Molecules
Set type: small molecule perturbation
Association: gene-small molecule associations by differential expression of gene following small molecule perturbation
Measurement: gene expression by L1000 assay

Increased expression (94):
- AARS1 (alanyl-tRNA synthetase 1)
- ARG2 (arginase 2)
- ARHGAP29 (Rho GTPase activating protein 29)
- ARHGEF2 (Rho/Rac guanine nucleotide exchange factor 2)
- ASNS (asparagine synthetase (glutamine-hydrolyzing))
- ATF3 (activating transcription factor 3)
- ATF4 (activating transcription factor 4)
- ATF6 (activating transcription factor 6)
- ATP2B1 (ATPase plasma membrane Ca2+ transporting 1)
- BET1 (Bet1 golgi vesicular membrane trafficking protein)
- CANX (calnexin)
- CARS1 (cysteinyl-tRNA synthetase 1)
- CBLB (Cbl proto-oncogene B)
- CD55 (CD55 molecule (Cromer blood group))
- CDK2AP2 (cyclin dependent kinase 2 associated protein 2)
- CEBPG (CCAAT enhancer binding protein gamma)
- CFD (complement factor D)
- CHAC1 (ChaC glutathione specific gamma-glutamylcyclotransferase 1)
- CRELD2 (CRELD disulfide isomerase 2)
- CSGALNACT2 (chondroitin sulfate N-acetylgalactosaminyltransferase 2)
- CSTA (cystatin A)
- DDIT3 (DNA damage inducible transcript 3)
- DDIT4 (DNA damage inducible transcript 4)
- DNAJB9 (DnaJ heat shock protein family (Hsp40) member B9)
- DNAJC10 (DnaJ heat shock protein family (Hsp40) member C10)
- DNAJC3 (DnaJ heat shock protein family (Hsp40) member C3)
- EIF2AK3 (eukaryotic translation initiation factor 2 alpha kinase 3)
- EPRS1 (glutamyl-prolyl-tRNA synthetase 1)
- FGFR2 (fibroblast growth factor receptor 2)
- FHL2 (four and a half LIM domains 2)
- FKBP11 (FKBP prolyl isomerase 11)
- GADD45A (growth arrest and DNA damage inducible alpha)
- GARS1 (glycyl-tRNA synthetase 1)
- GLRX (glutaredoxin)
- GOT1 (glutamic-oxaloacetic transaminase 1)
- GRB10 (growth factor receptor bound protein 10)
- HAX1 (HCLS1 associated protein X-1)
- HBEGF (heparin binding EGF like growth factor)
- HERPUD1 (homocysteine inducible ER protein with ubiquitin like domain 1)
- HSP90B1 (heat shock protein 90 beta family member 1)
- HSPA13 (heat shock protein family A (Hsp70) member 13)
- HSPA5 (heat shock protein family A (Hsp70) member 5)
- HYOU1 (hypoxia up-regulated 1)
- IFRD1 (interferon related developmental regulator 1)
- IGFBP3 (insulin like growth factor binding protein 3)
- ISG20 (interferon stimulated exonuclease gene 20)
- KDELR3 (KDEL endoplasmic reticulum protein retention receptor 3)
- KLF4 (KLF transcription factor 4)
- LARP6 (La ribonucleoprotein 6, translational regulator)
- LRRC59 (leucine rich repeat containing 59)
- MAFF (MAF bZIP transcription factor F)
- MANF (mesencephalic astrocyte derived neurotrophic factor)
- MARS1 (methionyl-tRNA synthetase 1)
- MCL1 (MCL1 apoptosis regulator, BCL2 family member)
- MTFR1 (mitochondrial fission regulator 1)
- MYC (MYC proto-oncogene, bHLH transcription factor)
- MZB1 (marginal zone B and B1 cell specific protein)
- NDRG1 (N-myc downstream regulated 1)
- NFIL3 (nuclear factor, interleukin 3 regulated)
- NUCB2 (nucleobindin 2)
- NUPR1 (nuclear protein 1, transcriptional regulator)
- P4HB (prolyl 4-hydroxylase subunit beta)
- PCK2 (phosphoenolpyruvate carboxykinase 2, mitochondrial)
- PDIA3 (protein disulfide isomerase family A member 3)
- PDIA4 (protein disulfide isomerase family A member 4)
- PDIA6 (protein disulfide isomerase family A member 6)
- PGM3 (phosphoglucomutase 3)
- PMAIP1 (phorbol-12-myristate-13-acetate-induced protein 1)
- PPIB (peptidylprolyl isomerase B)
- PSAT1 (phosphoserine aminotransferase 1)
- PYCR1 (pyrroline-5-carboxylate reductase 1)
- SARS1 (seryl-tRNA synthetase 1)
- SCUBE2 (signal peptide, CUB domain and EGF like domain containing 2)
- SDF2L1 (stromal cell derived factor 2 like 1)
- SEC24D (SEC24 homolog D, COPII component)
- SEL1L (SEL1L adaptor subunit of SYVN1 ubiquitin ligase)
- SERP1 (stress associated endoplasmic reticulum protein 1)
- SHMT2 (serine hydroxymethyltransferase 2)
- SLC33A1 (solute carrier family 33 member 1)
- SLC35B1 (solute carrier family 35 member B1)
- SLC39A14 (solute carrier family 39 member 14)
- SUCO (SUN domain containing ossification factor)
- TES (testin LIM domain protein)
- TJP1 (tight junction protein 1)
- TMED2 (transmembrane p24 trafficking protein 2)
- TRIB3 (tribbles pseudokinase 3)
- TXNIP (thioredoxin interacting protein)
- UAP1 (UDP-N-acetylglucosamine pyrophosphorylase 1)
- UFM1 (ubiquitin fold modifier 1)
- UGDH (UDP-glucose 6-dehydrogenase)
- WARS1 (tryptophanyl-tRNA synthetase 1)
- WIPI1 (WD repeat domain, phosphoinositide interacting 1)
- XBP1 (X-box binding protein 1)
- YARS1 (tyrosyl-tRNA synthetase 1)

Decreased expression (12):
NUP62, TGM2, GALNT2, HSPA8, SLC5A3, PLK1, HSPA1A, AMACR, TUBB4B, SRC, HSPB8, 1060P11.3

Gene list: BRD-K05649647_-666_A375_6.0_h_20.0_um
